# TNFa 20 min + 14-3-3 overexpress GSE37139 mcf7:437

Organism: Homo sapiens
Source: Enrichr library MCF7 Perturbations from GEO
Set type: genes differentially expressed in MCF7 cells after a perturbation
Resource: http://www.ncbi.nlm.nih.gov/geo/

Up-regulated or higher (139):
- POTEC (POTE ankyrin domain family member C)
- DNAJC12 (DnaJ heat shock protein family (Hsp40) member C12)
- EFEMP1 (EGF-like fibulin extracellular matrix protein 1)
- MAOB (monoamine oxidase B)
- GALM (galactose mutarotase)
- BCL2 (BCL2 apoptosis regulator)
- ZNF90 (zinc finger protein 90)
- OBP2A (odorant binding protein 2A)
- GDAP1 (ganglioside induced differentiation associated protein 1)
- GGH (gamma-glutamyl hydrolase)
- SYNPO2 (synaptopodin 2)
- CCL5 (C-C motif chemokine ligand 5)
- PRLR (prolactin receptor)
- KYNU (kynureninase)
- NME2 (NME/NM23 nucleoside diphosphate kinase 2)
- NPY1R (neuropeptide Y receptor Y1)
- CCDC170 (coiled-coil domain containing 170)
- SCML1 (Scm polycomb group protein like 1)
- KCNMA1 (potassium calcium-activated channel subfamily M alpha 1)
- ELOVL5 (ELOVL fatty acid elongase 5)
- PSMB1 (proteasome 20S subunit beta 1)
- LIN7A (lin-7 cell polarity scaffold A)
- RNU5F-1 (RNA, U5F small nuclear 1)
- COX6C (cytochrome c oxidase subunit 6C)
- SFN (stratifin)
- ARHGAP36 (Rho GTPase activating protein 36)
- SUMO1P3 (SUMO1 pseudogene 3)
- CSTA (cystatin A)
- CRYBG1 (crystallin beta-gamma domain containing 1)
- EEIG2 (EEIG family member 2)
- RACGAP1 (Rac GTPase activating protein 1)
- STOX1 (storkhead box 1)
- CPM (carboxypeptidase M)
- PRPH2 (peripherin 2)
- BST2 (bone marrow stromal cell antigen 2)
- FKBP10 (FKBP prolyl isomerase 10)
- TMSB4XP6 (TMSB4X pseudogene 6)
- PLCXD3 (phosphatidylinositol specific phospholipase C X domain containing 3)
- GULP1 (GULP PTB domain containing engulfment adaptor 1)
- CCN5 (cellular communication network factor 5)
- JPH1 (junctophilin 1)
- PLCXD1 (phosphatidylinositol specific phospholipase C X domain containing 1)
- RPSAP15 (ribosomal protein SA pseudogene 15)
- DLEU1 (deleted in lymphocytic leukemia 1)
- KCNE4 (potassium voltage-gated channel subfamily E regulatory subunit 4)
- TGFB1 (transforming growth factor beta 1)
- ST8SIA4 (ST8 alpha-N-acetyl-neuraminide alpha-2,8-sialyltransferase 4)
- IL20 (interleukin 20)
- AFF3 (ALF transcription elongation factor 3)
- ZNF492 (zinc finger protein 492)
- RBM24 (RNA binding motif protein 24)
- LOC102724862
- ZNF486 (zinc finger protein 486)
- IRX3 (iroquois homeobox 3)
- TFPI (tissue factor pathway inhibitor)
- TMTC1 (transmembrane O-mannosyltransferase targeting cadherins 1)
- CTSZ (cathepsin Z)
- STC1 (stanniocalcin 1)
- MMP16 (matrix metallopeptidase 16)
- ANP32D (acidic nuclear phosphoprotein 32 family member D)
- PLPPR5 (phospholipid phosphatase related 5)
- CRISPLD1 (cysteine rich secretory protein LCCL domain containing 1)
- PLK2 (polo like kinase 2)
- SNORD45B (small nucleolar RNA, C/D box 45B)
- THAP2 (THAP domain containing 2)
- IFIT2 (interferon induced protein with tetratricopeptide repeats 2)
- C6orf15 (chromosome 6 open reading frame 15)
- STAT6 (signal transducer and activator of transcription 6)
- NPY5R (neuropeptide Y receptor Y5)
- MME (membrane metalloendopeptidase)
- NEMP1 (nuclear envelope integral membrane protein 1)
- MLLT11 (MLLT11 transcription factor 7 cofactor)
- SPART (spartin)
- CGAS (cyclic GMP-AMP synthase)
- OR13C4 (olfactory receptor family 13 subfamily C member 4)
- ADA (adenosine deaminase)
- MIR520B (microRNA 520b)
- AMIGO2 (adhesion molecule with Ig like domain 2)
- SLC39A8 (solute carrier family 39 member 8)
- GPER1 (G protein-coupled estrogen receptor 1)
- KITLG (KIT ligand)
- H2AC4 (H2A clustered histone 4)
- NEU1 (neuraminidase 1)
- GK3 (glycerol kinase 3)
- HP (haptoglobin)
- SNX10 (sorting nexin 10)
- WIPF1 (WAS/WASL interacting protein family member 1)
- DHRS2 (dehydrogenase/reductase 2)
- CEP20 (centrosomal protein 20)
- ESD (esterase D)
- NBPF6 (NBPF member 6)
- H4C6 (H4 clustered histone 6)
- RAB8B (RAB8B, member RAS oncogene family)
- HSPB8 (heat shock protein family B (small) member 8)
- FRK (fyn related Src family tyrosine kinase)
- LOC100132147
- UBXN2B (UBX domain protein 2B)
- SERPINA5 (serpin family A member 5)
- XCL2 (X-C motif chemokine ligand 2)
- DDX50 (DExD-box helicase 50)
- STING1 (stimulator of interferon response cGAMP interactor 1)
- KRT6B (keratin 6B)
- NXPE3 (neurexophilin and PC-esterase domain family member 3)
- IFI6 (interferon alpha inducible protein 6)
- LINC00052 (long independently transcribed non-coding RNA 52)
- RGS16 (regulator of G protein signaling 16)
- PCED1B (PC-esterase domain containing 1B)
- OR2T27 (olfactory receptor family 2 subfamily T member 27)
- RNU1-28P (RNA, U1 small nuclear 28, pseudogene)
- RNF43 (ring finger protein 43)
- RAB39B (RAB39B, member RAS oncogene family)
- FAM230B (family with sequence similarity 230 member B)
- TMA7 (translation machinery associated 7 homolog)
- DDX60 (DExD/H-box helicase 60)
- RAB31 (RAB31, member RAS oncogene family)
- DCPH1 (damage control phosphatase 1)
- TNIK (TRAF2 and NCK interacting kinase)
- CDK1 (cyclin dependent kinase 1)
- TRIB2 (tribbles pseudokinase 2)
- ELOVL4 (ELOVL fatty acid elongase 4)
- LOC653653
- IFITM1 (interferon induced transmembrane protein 1)
- ACSS3 (acyl-CoA synthetase short chain family member 3)
- PMP22 (peripheral myelin protein 22)
- KIF27 (kinesin family member 27)
- CISD1 (CDGSH iron sulfur domain 1)
- ELOVL6 (ELOVL fatty acid elongase 6)
- IFIT1 (interferon induced protein with tetratricopeptide repeats 1)
- LOC149373
- PLAAT4 (phospholipase A and acyltransferase 4)
- SGCG (sarcoglycan gamma)
- HSP90AB1 (heat shock protein 90 alpha family class B member 1)
- HSPA7 (heat shock protein family A (Hsp70) member 7 (pseudogene))
- KATNAL1 (katanin catalytic subunit A1 like 1)
- KRT17 (keratin 17)
- LETM2 (leucine zipper and EF-hand containing transmembrane protein 2)
- CPE (carboxypeptidase E)
- KCNK2 (potassium two pore domain channel subfamily K member 2)
- COX7A2 (cytochrome c oxidase subunit 7A2)

Down-regulated or lower (460):
ABCA2, ABCC3, ABCC4, ABLIM1, ACKR2, ACSM6, ADGRE2, ADGRG2, ADGRL2, AGR3, AKR1C2, AKR1C3, ALCAM, ALDH1A3, ALDH3A1, AMTN, ANKRD36BP1, ANXA1, AOPEP, APOL6, APPL2, AQP3, AREG, ARHGAP17, ARHGAP26,
ARHGAP42, ARRDC4, ARSJ, ART4, ASTE1, ATP1B1, ATXN1, BCAS1, BCL2L1, BCL3, BMF, BMP5, BMP7, BMPR1B, BPIFA4P, BPIFB1, BRINP3, C1orf116, C20orf96, C6orf141, CA2, CABLES1, CACNG4, CAMK2D, CAMK2N1,
CAPN13, CAPN5, CAPN9, CAV1, CAV2, CCDC68, CCDC83, CCNA1, CCNJL, CD109, CD36, CD44, CDC42EP3, CDK14, CDKL5, CDR1, CEACAM5, CEACAM6, CEMIP2, CFL2, CHML, CKAP4, CLDN1, CLIC3, CLTC-IT1,
CLUHP3, CMYA5, CNN2, CORO1A, CPEB4, CRAT, CXADR, CXCL14, CYP1A1, CYP1B1, CYP1B1-AS1, CYP24A1, CYRIA, DAB2, DDR1, DHRS3, DIO2, DLL1, DLX1, DLX2, DNMBP, DOCK11, DOCK4, DOCK5, DSC2,
DSP, DUSP10, DUSP4, EFNA5, EGFR, EGR1, ELAPOR1, ELF4, ELF5, EML1, EML5, EPAS1, EPB41L4A, ERBB4, ERP27, ETV5, FAM156B, FAM227A, FARP1, FAXDC2, FBXO32, FER1L4, FERMT1, FHDC1, FICD,
FIGN, FLJ36840, FLJ45950, FLRT3, FSD2, FYN, GABRP, GAFA3, GALNT12, GASK1B, GCNT4, GJA1, GLDN, GLRA3, GNPTAB, GOLGA8S, GOLM1, GPNMB, GPX2, GRB14, GRHL3, GSN, GUCY1A1, GUCY1B1, HCAR1,
HEY1, HK2, HLA-DQB1, HLA-DRA, HLA-DRB1, HLA-DRB3, HLA-DRB4, HMCN1, HPGD, HYCC1, ID1, ID4, IGFBP3, IGFBP5, IL1R1, IL6ST, INHBA, JAKMIP2, KCNMB4, KCTD10, KIAA1217, KIF13B, KIT, KLF7, KLHL13,
KLHL4, KLK11, KLK6, KRT80, KRT81, KRT86, LAMA3, LAMB1, LEF1, LHX4, LIMA1, LIMCH1, LINC00268, LINC01106, LIPH, LOC100127886, LOC100129434, LOC100130428, LOC100130713, LOC100131860, LOC100133299, LOC100287934, LOXL1, LRATD1, LRIG3,
LRRN1, LYN, LYRM9, MALAT1, MALL, MAML2, MATN3, MCOLN3, MEIS1, MID1, MIR15B, MIR181A1, MIR181B1, MIR186, MIR19B1, MIR200C, MIR25, MIR301A, MIR32, MIR600HG, MIR93, MIRLET7F1, MLXIP, MPPED2, MPV17L,
MUC1, MUCL1, NDST1, NEB, NECTIN3, NEDD9, NEGR1, NEK6, NME5, NOL6, NOPCHAP1, NOSTRIN, NPAS2, NR4A3, NR5A2, NREP, NRP2, NTN4, NUAK1, OCLM, OCR1, OLFM2, OTULINL, OVOS2P, OXGR1,
PCDH10, PCDHB8, PDE5A, PDE8B, PHLDA1, PHOSPHO2, PIGZ, PITPNM2, PKIA, PKP1, PLA2G10, PLA2G2A, PLAC1, PLBD1, PLCG1, PLD1, PLEKHH1, PLEKHM3, PLLP, PLPP1, PLSCR3, PLXNA2, PLXND1, POLR3B, PPARG,
PPFIBP2, PRDM4, PRG4, PRICKLE1, PRO2964, PSD3, PSG8, PTGER4, PTPRJ, PXDC1, PXDN, PYGL, PYGO1, RAB3B, RAP1GAP, RASGRP3, RASSF2, RCAN3, REG4, RFTN2, RGL1, RHOU, RHPN2, RIMKLB, RIN2,
RIOK1, RIOX2, RLN2, RND1, RNF125, RNF128, RNU5B-1, RNY4, RUNDC3B, S100A14, S100P, SALL4, SAMD13, SAMD9, SASH1, SAT1, SCARB1, SCIN, SCUBE2, SDR16C5, SECTM1, SELL, SEMA3D, SEMA5A, SERPINB5,
SGMS2, SHH, SIM1, SIPA1L2, SIPA1L3, SLC10A5, SLC14A1, SLC29A4, SLC2A10, SLC2A12, SLC37A3, SLC41A2, SLC47A1, SLC4A11, SLC5A12, SLC7A11, SLC9A2, SLIT2, SNORA1, SNORA13, SNORA15, SNORA29, SNORA2B, SNORA33, SNORA4,
SNORA56, SNORA6, SNORA65, SNORA67, SNORA69, SNORA74A, SNORA75, SNORA9, SNORD115-43, SNORD12C, SNORD13P1, SNORD14E, SNORD15A, SNORD1B, SNORD20, SNORD24, SNORD25, SNORD27, SNORD28, SNORD36A, SNORD37, SNORD38A, SNORD38B, SNORD42A, SNORD42B,
SNORD49A, SNORD4A, SNORD4B, SNORD51, SNORD52, SNORD60, SNORD62A, SNORD73A, SNORD74, SNORD75, SNORD77, SNORD78, SNORD79, SNORD80, SNORD96A, SOX2, SPATA17, SPINK1, SPINK7, SPRR3, SPRY4, SPTLC3, ST3GAL1, STAG3L2, STAG3L3,
STAG3L5P-PVRIG2P-PILRB, STK36, STS, SULF1, SYT10, SYT7, TAP1, TAS2R20, TAS2R31, TAS2R50, TBC1D3, TCAF2, TCF7L2, TCP11L2, TES, TGFB2, TIPARP, TLE4, TMBIM1, TMEM120B, TMEM156, TMEM229B, TMEM263, TMEM40, TMEM45B,
TNFAIP3, TNFRSF11B, TNFRSF21, TNS3, TNS4, TOX3, TP63, TPTE2, TRIM38, TUFT1, TXNIP, TYRP1, UBE2E2, UBXN11, UGT1A10, UPK1A, UPK2, UPK3A, UPK3B, UTP20, VGLL1, VIPR1, VSNL1, WASH5P, WEE1,
ZBTB24, ZC3H12C, ZNF175, ZNF583, ZNF597, ZNF704, ZNF749, ZNF767P, ZNF804B, ZSCAN16

Study: GSE37139
